TBXAS1
Homo sapiens, Harmonizome dataset LINCS L1000 CMAP CRISPR Knockout Consensus Signatures

thromboxane A synthase 1 (platelet). This gene encodes a member of the cytochrome P450 superfamily of enzymes. The cytochrome P450 proteins are monooxygenases which catalyze many reactions involved in drug metabolism and synthesis of cholesterol, steroids and other lipids. However, this protein is considered a member of the cytochrome P450 superfamily on the basis of sequence similarity rather than functional similarity. This endoplasmic reticulum membrane protein catalyzes the conversion of prostglandin H2 to thromboxane A2, a potent vasoconstrictor and inducer of platelet aggregation. The enzyme plays a role in several pathophysiological processes including hemostasis, cardiovascular disease, and stroke. Alternatively spliced transcript variants encoding different isoforms have been found for this gene. [provided by RefSeq, Aug 2008] (NCBI Entrez Gene Database, 6916)

Link: https://ncbi.nlm.nih.gov/gene/6916
Set type: gene perturbation
Association: gene-gene associations by differential expression of gene A following perturbation of gene B
Measurement: gene expression by L1000 assay

Increased expression (249):
NVL, SKIC2, MBOAT7, S100A4, FTH1, CXCL9, MAP7, SLC38A1, CNPY3, TPSAB1, HSPA1A, H1-2, SCAND1, H2AZ2, PLK2, ADGRG2, KRT8, SERPING1, HSPA6, MBL2, EPHX1, STK26, HERPUD1, CD40, RARRES2,
TSPAN13, SLC39A8, GPX3, CFB, LPCAT1, PTGS2, NR0B1, CYB5A, GPRC5C, CRIP1, RAPSN, FRZB, CST6, YBX3, CLEC3B, LITAF, RAMP1, HSD11B1, CRLF1, EZR, GLA, LYN, SLCO4A1, DEGS1, SIK1,
FGG, SOWAHC, PPP1R14B, H2BC12, CYP26B1, TGFB1, PKP2, LGR4, COXFA4L2, LIMCH1, AMIGO2, FST, CCL19, CTBP2, AKR1C1, CLDN1, PLAAT4, PERP, COMP, VAMP8, DSP, SERPINF1, KRT18, SC5D, CLGN,
MZB1, CLEC2B, TES, CFH, KLC1, GNMT, ASS1, CLU, NAT1, AMBP, SPON2, HSPA4L, GPX1, MXD4, FASN, NPY1R, CCL20, H2BC9, TUBA4A, FBXO28, NUPR1, GNA11, CCNL2, MRPL12, NXN,
DKFZP586I1420, PON3, ELN, IL11, SFTPB, BAD, IGFBP1, AHNAK2, PLAAT3, MEST, MAFB, RGS13, SLC29A1, SERPINB1, C4BPA, JCHAIN, PLEKHM1, CYP2C8, CXCL13, SEL1L3, LAMB3, TGFA, SLPI, TIMM13, CTSA,
IDO1, PECR, EMP3, EPHA4, NOTCH2NLA, AKR1C2, GRB14, BCHE, PLEC, BPHL, NDUFB7, CD63, SMAD7, AMDHD2, H2BC5, PDCD6, ERBB3, AMH, BMP2, AHR, EVA1B, CYP4F11, CP, TXNRD1, PIEZO2,
ZNRD2, APOA1, PNN, CCL2, EML3, TM7SF2, ASPH, BIK, HOMER2, RBM47, SCAF4, TNS3, MEA1, TTR, NPEPL1, HMGN5, SLC22A1, CD79A, GCHFR, ATP2A3, CPS1, TYMP, MYO10, OSBPL10, SDS,
HAUS3, AKR1B1, AKAP9, RAP2A, ENPP1, CITED2, CPE, TMEM259, FKBP11, PLD3, SLC75A1, CASP7, ALDH3A2, ARHGAP29, FBXO11, TMEM45A, UGT2B4, TBCC, GAS6, SRD5A1, NPTX2, SLC33A1, SLC38A2, PHF10, SAA4,
POU2AF1, ANKRD12, SOD2, MIR22HG, TBCB, MGAT4B, FAM114A1, KIF5B, JUP, CUL3, RABAC1, PELO, IL18, S100A2, NUAK1, SEMA3F, MARCHF6, GREM1, BARX1, CERS2, ADIRF, DVL1, CCDC69, CHST1, WASL,
C2, MMP9, SERPIND1, TENT4A, POLR1C, HMGCS1, HPR, ZNF787, SLC30A1, DOCK4, SLC4A2, FRS2, DAPK3, SLC38A4, TSEN34, NFE2L2, CDA, DUSP10, NINJ2, PRPF40A, TGFBI, RABGGTB, BSG, BYSL

Decreased expression (250):
SELL, PITX3, SFRP1, CXCL12, SRPX, RAD23B, FABP7, LTF, XPO7, GABRP, LRRN3, ZFP36L2, PRKCA, NRN1, SPARC, MYBPC1, RCAN1, NID1, NTRK2, TADA2A, PDE4B, DLST, BHLHE41, AKT3, IGFBP5,
LEF1, TLR4, GALNT12, FBLN5, GPM6B, NES, OXTR, MME, OAS2, LMNB1, AOC1, EGR2, DPYD, ADD3, FAM171A1, HEY1, CD200, TLE4, MAL, AK4, FAR2, RGS4, PLBD1, FHL1, FXYD3,
IL2RG, TFF1, TMOD1, HBB, DNTT, LAMA4, CEACAM1, SMC2, GNAS, IFI44L, IFI44, TMEM158, PCYOX1L, MMP7, ADAT1, CRYBG1, GIMAP4, ADAM12, PADI2, SCD5, FABP4, MARCKS, GAP43, ACTG2, DLK1,
LY75, FMO1, TYRP1, CSGALNACT1, LAMP3, CFI, ID4, TARBP1, HOXB7, VCAN, IFI16, SLC4A1, DKK1, EGR3, POSTN, AKAP12, SRPX2, GYPC, ANK2, HEPH, LGALS13, ACTA2, HERC5, CCR7, GOLM1,
ELAPOR1, SORBS1, GATM, OAT, SH3YL1, HBD, SLC5A6, TMEM255A, SLC2A5, SRGN, FBP1, SNCA, NIBAN1, ALDH1A2, SNAP25, PRPF4, CX3CL1, LDB3, PRAME, GIMAP6, ARID4A, AK5, OLFM4, LAPTM5, CAPN3,
BCL2A1, CEACAM5, ATP10B, RPS6KA2, IKBKE, IL13RA2, FKBP10, SMAGP, BEX3, NEBL, HOXC6, KCNJ16, AREG, MAB21L2, PDIA3, COL6A3, LTBP1, PTCH1, KIF20A, TSPAN5, CD53, DHTKD1, PTPRN2, FLI1, ADGRE1,
FMO2, PI3, MSX1, GREB1, GPM6A, SET, PHLDA1, GSTP1, PACSIN3, HSDL2, TWIST1, ELF5, TMEM268, ADCY3, PKIA, STOM, ASAP1, DOCK10, LGALS3, IER2, CD247, CX3CR1, ERAP2, MX1, GRIA2,
ARHGAP6, RNASET2, RGS10, PRRX1, FGF13, TM6SF1, MANSC1, MYO1C, UQCRC2, NME4, BCAT1, BCL2L14, GMPR, DLD, BUB1, SLN, PLCB1, GASK1B, ALOX5AP, MDFIC, TCN1, FHIT, B2M, CLDN8, DIO2,
TACC1, RNASE6, POU4F1, PNMA8A, CHI3L2, SYT11, IL27RA, ACTB, RMND1, MMP8, PPARG, TJP2, CDC42, GATD3, TNC, LCP1, DMD, FGF1, AQP1, PROM1, RGS1, HMMR, STMN2, LPXN, HSPB7,
PDGFRA, MGP, EFEMP1, PPM1H, SLC7A7, NPHS2, MAGI2, LRRC17, GARS1, SLC16A4, PLPPR4, C2CD5, TAF15, TSPYL5, NFASC, MPP1, IRF2, GPA33, PBX1, PDE8B, TMCC2, CTSS, NMT2, SYNM, COL1A2
